Set: CPC013 SKB 24H-BRD-A10523515-10.0
Species: Homo sapiens
Database: Enrichr library LINCS L1000 Chem Pert
Set type: genes differentially expressed after treatment with a drug or compound
Resource: https://clue.io/

Up-regulated or higher (22):
CDH2 ASAP3 AMBN COL19A1 ATP6V0E1 BBX NEDD4L GUCY1B1 TMEM267 COMT CAPRIN2 AKT3 C9 ADH5 CACNA1I ZNF287 CPNE6 CTAGE11P PGM1 CRHR2 BABAM2 DENR

Down-regulated or lower (14):
- AKT1 (AKT serine/threonine kinase 1)
- ATP6V0A1 (ATPase H+ transporting V0 subunit a1)
- CDKN2D (cyclin dependent kinase inhibitor 2D)
- DDX28 (DEAD-box helicase 28)
- ECPAS (Ecm29 proteasome adaptor and scaffold)
- GMFB (glia maturation factor beta)
- H2BC8 (H2B clustered histone 8)
- ITCH (itchy E3 ubiquitin protein ligase)
- KIAA0319L (KIAA0319 like)
- MOG (myelin oligodendrocyte glycoprotein)
- NRIP3 (nuclear receptor interacting protein 3)
- PTPRF (protein tyrosine phosphatase receptor type F)
- YRDC (yrdC N6-threonylcarbamoyltransferase domain containing)
- ZNF83 (zinc finger protein 83)
